Organism: Homo sapiens
Source: Enrichr library Drug Perturbations from GEO 2014 (part 3 of 3)
Set type: genes differentially expressed after treatment with a drug or compound
Resource: http://www.ncbi.nlm.nih.gov/geo/

Up-regulated or higher, continued:
TACR1, N4BP2L1, CXCL2, TMEM80, OR10J5, DMD, CCDC148-AS1, SCO1, CAPS, MLLT10, IGF1, HLA-DQB1, BAAT, CCSAP, MAP2K4, CDKN2C, CYP2R1, SV2A, CHST6, PDE4C, LOC256021, MPHOSPH8, C16orf95, ZNF101, GPR161,
MAN2B1, COL5A2, PSMB4, CERS6, POLR3H, EXPH5, DPP6, SHMT1, NHLRC4, SPAG16, GIPC3, BLTP1, SLC25A35, AP3M1, ACAP2, VIM, LRRC36, MTBP, RNGTT, OSBPL2, SPTLC3, COPG2, ASMTL, SCYL3, SRGAP1,
HNF4A, CRTAP, LRPPRC, SLC24A4, AR, OPLAH, TRH, SLC17A4, TRMT5, MEIS2, ENAM, RAB8A, LOC84856, RNF183, TSKS, HNRNPDL, PLEKHN1, DYNLT2B, TMEM14EP, FSTL1, LRR1, FRMD4A, PEX5L, ALMS1, SIX1,
TMEM139, PHF6, PHOX2A, RRAGA, NUDT1, PDCD6, ZNF92, FBXO2, ABHD2, BRD3OS, GLIPR2, LOC389023, MFAP1, MTPAP, MCCC1, STXBP4, EHMT2, NUP62, CGA, TIMP3, EIF3A, ADAMTS8, ZNF503-AS1, PHF10, CLIC2,
MMP11, MARCHF4, FAM89B, LYNX1, APOLD1, ECHDC2, BCL2L14, PRIM1, LOC730102, FAM111B, PABPC1L2B, PLAC8, SLC10A2, MARCHF2, ADAMTS9-AS2, CENPU, NCBP2, LOC100128079, RABGEF1, CYBRD1, SETD4, HEYL, ZC3H10, GINS2, LOC100506478,
ATP2C1, ERG28, CEP89, PLCL1, LMO1, PRKX, RAMP1, FAM174A, USP4, TRIM52, PHLDB2, LOC644450, SLC2A5, FLRT3, RGS6, FANCA, LMBRD1, ETNPPL, LYPLAL1, SLC40A1, IDI1, HCFC1R1, RAD51AP1, LPP, KIF3B,
BMAL2, GABRG1, ZBP1, PRNT, ARL14EP, IGK, FLJ35946, MRPS28, LY6K, HSH2D, LIN28B-AS1, SYNJ2, FEZ1, TDRD1, CENPF, SORBS1, CYP2A7P1, HLTF, NDUFAF8, STRBP, TSFM, POLR2K, YTHDC2, ITIH5, SLC12A3,
DOCK8, FKBP9, HSPB2, MAGED1, FBN1, HYAL4, ATP5PD, TOR1AIP2, RGL1, SLC25A36, UCN2, NAIF1, LRPAP1, MON2, PPP2R3A, USP39, KIF23, ELP1, HELLS, LAMA4, SRSF2, TRPC3, KLHL7, SLC9D1, MND1,
PTDSS2, PNPLA4, DENND2D, TMEM266, ATP11A, LOC257396, TGM2, FAM76A, SGMS1, CEACAM7, GLOD5, RNF186, MZT2B, PER3, GK5, FBLIM1, GNB1, SPDYE4, PGK1, MB21D2, MCRIP1, PDE7A, RELL1, ZNF350, SKI,
LPAL2, FGF20, KCTD8, MYT1, GTPBP3, LDLRAD4, FADS2, FGFR4, CNR1, ADAMTSL4, ZNF326, B3GNT8, TNS3, CA5B, DKFZP586K1520, SPPL2B, PIGC, CDC42SE2, SMARCA1, SLC5A3, TEX13B, ULK3, UQCRFS1, SLC41A3, SKP2,
ANKFN1, TAS2R14, SREK1IP1, LGR4, KAT6B, PHACTR2, PRR34, SRSF12, MTX3, FRS2, MARCHF6, CYP4F12, TSPAN16, TUBB1, COX7B, FAM229B, CARD17P, PDE3B, CAPS2, ARHGAP44, NNT, AHNAK, PRL, LOC100131541, CCN4,
SLC18A2, ORM1, CMC1, TMEM25, NR2C2AP, AHCYL1, CDK14, TSEN54, DGCR8, PIGU, PURA, SMARCE1, NDUFB8, FKBP1A, LINC00326, CACNA1C, NLRX1, PRLR, LOC728537, OMA1, LSS, RDH12, UNK, IKZF2, DTD1,
ISM1, SPACA9, OSTM1, TSPAN5, DBIL5P, RAD51, ARHGEF18, SUPT16H, PCAT4, PDLIM3, SYCE3, BICRAL, FCN3, METTL9, SEMA7A, NUDT21, MVP, FZD5, FXN, PPM1E, DCAF10, CYSLTR2, CAPN15, ARHGAP29, SEPTIN5,
AVP, GPALPP1, FDXACB1, IQSEC2, BMP10, MLF1, SLC2A13, ZNF24, FAM234A, GALNT12, KIF13A, PEX1, EBF1, ZFAT, RRM2, TMEM129, INIP, SLITRK4, PLEKHG3, CYP2J2, DDX25, KCNK5, FAM13A-AS1, ELP3, HSPE1,
DMRTC1, AREG, CCN5, ETFB, NPY, AGT, LMNB1, TOM1L2, ATP13A3, DPH6, SH3D19, TLX1, RBM26, KRTAP4-5, KLHL12, ZNF226, PANX2, GALNT7, PRPF40A, COX6B2, STK17B, CCR6, CALR3, H3C15, PSORS1C2,
REEP3, MSH6, PLXNA4, KCND2, CILK1, EN2, FGD4, KCNMA1, EIF4A2, TNRC18, CTNND1, PTGR2, SLCO3A1, TBC1D9B, MAT2A, BARD1, TNNT1, CTSG, RSAD2, SMARCD3, KIFC1, ZNG1E, GBP4, B3GNT1, AKAP5,
LOC400707, NOL4L, GRIN2C, CPTP, LOC100527964, TRPC5OS, PHOSPHO2-KLHL23, SUZ12, RPL19, ADCY10P1, TMPO, KPNB1, PWWP2A, HNRNPA1L2, NACC2, LOC653160, SAMD15, SLC49A4, TRIM22, GINS4, MTMR10, EPHX4, DHRS12, UBE2NL, SERF1A,
SLC1A1, SIM2, NFKB1, ANGPTL8, AADAT, PRSS21, LOC100132147, MIR181A2HG, NR2E3, APOB, LRIG3, KIRREL3, HACD3, BANP, CD109, TRIML1, GET4, SUPT7L, CENPE, SARDH, UQCRB, MRPL53, AZU1, TMEM170B, TCF7L1,
CYP11A1, LRRC70, LRRC57, RCVRN, ACVRL1, CDKN2D, CD82, ALG14, CD24, CFAP276, TRIM32, PCDHGA7, HP, HEXIM2, HOOK3, ASCC3, KIAA1652, RANGRF, VCL, STARD6, PPP1R14D, ZNF283, FOXN4, ZAN, GTPBP6,
PRPS2, DEFB119, ALG5, C1QTNF4, HOMER3, CAMLG, PAX8, RORB, FAM20C, SKIDA1, STK38, ANO5, TST, ANKS1A, SF3A1, KCNA7, GUSBP4, TAS2R8, MIR1915HG, KISS1R, KCNA4, SCN1A, UBE3A, ZEB2, C1D,
DNM1L, LIPA, LOC389705, CCL15, MAFB, BICD2, LOC387723, RIN2, NDUFA10, G2E3, LOC389634, CRYL1, ZBTB20, SLC38A10, H2AC15, SLC30A2, TXNIP, IDO1, AIG1, METTL13, FBXO28, XPR1, MTMR14, PARPBP, AFF1,
METTL5, KITLG, AQP2, EIF4EBP2, OAT, ACTA2, C1orf198, CCNB1, TRIM59, GDA, FDFT1, HPSE, PYCR3, ANKRD12, RIMS3, LAMB1, PTGES, CCRL2, FGR, PUM3, OGDHL, GOLM2, KCND3, H2AC8, C20orf202,
BOLA3, IL37, DPYSL2, ABHD17C, DPYSL4, ADAM6, CZIB, SKA2, OSTF1, MYRF, BICRA, LOC100506100, KLRG2, KLK10, VSNL1, IL1RAP, NSL1, TAS2R43, DMAP1, IL20RA, FOXRED2, CDC40, PPT1, ATXN7L2, CEMP1,
CYB5D2, PSPH, LINC00602, TMEM177, OSGEP, CLEC10A, APRG1, DHFR, CDC45, ACAD10, CCK, RABL3, SCARA3, LILRB3, SCG3, CNTLN, FAM74A1, CARD14, CCL2, NETO2, HMGB3P1, TMEM132B, RBBP7, BPHL, RFC2,
THPO, KNOP1, MAGI3, SLITRK5, LOC100288432, HMGCR, YEATS2, GATM, FTCDNL1, EPSTI1, USP31, DKFZP547J222, ADRA1D, RREB1, LY6G6E, TNK1, HOTTIP, RSRC1, CNN1, PCM1, LLPH, CETN2, OR4N4, DPY19L3, ZNF148,
HOXB-AS3, ANKRD45, PSMD1, TAF1C, RUBCN, RAB14, DCTPP1, H2AC19, FGD3, ALDH5A1, LINC00174, MUM1, IREB2, NTF3, CFAP97, PCDHB16, LOC349160, NDUFB4, IL17D, SLC60A1, APCDD1, CTDSP2, PCYOX1L, USP15, NDUFS1,
GDPD4, ADGRG2, KCNG3, PTPRZ1, PNPLA7, PRDM10-DT, TIMM8A, ANGPT1, SMARCA4, FLJ21408, WNT3, HIGD1A, CNTN1, MITF, RCC1, GNB5, EPS8, HLA-DOB, MNMIP1, DZANK1, CD58, H3C2, DONSON, CAMK2G, NR0B2,
B2M, PABIR2, NRTN, RASIP1, NAA16, ATP9B, PAXIP1, BDH2, AKAP1, CD177, INTS2, USP46, RSU1, SNHG10, VIPR1, PDE8A, CDH4, GTPBP1, TCEAL1, B4GALT1, ZNF44, MCCD1, LIN9, HIP1, LOC100507213,
GNL1, DDX24, PGM2L1, PROKR2, TRIM63, POLR1F, TEPSIN, RHOXF2B, RBM18, RABL2A, CEP192, ITM2C, DCAF6, ERC2, CYB5R2, SARNP, TMT1A, RAD51B, DUSP23, NAXE, TESK1, TNFRSF11B, PCSK4, OR10C1, SERPINA9,
LOXL3, DCP1A, TRMT13, CCDC74B, LILRA5, MST1P2, GLYATL2, CEP57L1, COMMD8, STX1A, SUMO3, KCNIP4, ACOX1, MTHFD1, UBE2N, SLC25A48, KLHL29, C20orf173, TFPI2, MRPL57, KCNH6, CHP2, SLC35F1, SLC4A8, SNF8,
HORMAD2, SIGLEC6, H4C13, SPRR1B, RFXANK, SOWAHA, PNPLA3, ARHGAP30, GALNT1, PLAC1, POGLUT2, OR10G8, CISD2, IL18RAP, TNFAIP8, CHAT, SNRPB2, H2BC8, FERRY3, OLIG3, LIMK2, MYO7A, FCRL2, PCDH11Y, TCIM,
AXDND1, H2AX, CCDC121, ZC3H11A, TMEM237, PIGV, AMOT, FOXP2, POLE2, IL16, SLC8A2, PAGE4, HOXC5, IMMP2L, EED, PLEKHH2, CTNND2, TSPAN12, MARCHF7, ENTREP3, LINC00052, NAE1, GNA14, ODR4, MEG3,
PCP4, GALNT11, SLIT3, LOC84931, MUC6, HAUS7, SUMO2, PARN, TP53INP2, OPA3, LOC100133315, OR1N2, KIAA0586, GPR107, PLEKHA4, MAP7D2, ACYP2, COG2, MAML1, TRIM31, NREP, USP29, DLEU7, CEP290, PHF20,
CXXC5, LOC100133299, LOC643201, CHSY1, SCN3B, PTH2, TSPYL1, EPHA6, DDX1, KCTD10, RRAGC, NOD2, VPS13B, CENATAC, ARHGEF17, HERC4, ANKRD26, CRISPLD1, PHF21A, PCDHGC4, SUGT1, MPLKIP, OTX1, FAM13C, PRR29,
GALNT4, CPT1C, PRPF18, ANAPC16, KCNMB4, PSD3, PDLIM4, MAP3K5, ARHGEF6, MAPRE1, GJC3, FLJ38773, CEP126, TSEN15, KBTBD6, GPR4, ZNF560, ZNF302, BIVM, ACE2, RASGRP1, GAS5-AS1, MLYCD, LRP8, SLCO4A1,
RAB26, NTN4, TSLIG3A, SH3BP5, TYMS, ST3GAL4, EXOSC9, SLC25A2, SLC9C1, CYP2U1, HOXB4, KRIT1, ASB4, NSG1, DEPDC7, FBXO33, C3AR1, LDHD, TMEM8B, PRKAG2, EPCIP, THSD1, AMMECR1, CSTF2T, FJX1,
CYTH1, SYDE2, DOK1, ERLIN2, PMPCB, PNLIPRP2, CADM1, LINC02076, STAG2, MRGPRF, MFAP5, SLC1A3, FAT2, GZMK, OTUD6B, FANCE, LOC100289058, RNF141, TGM4, SOX17, ATAD5, CCR3, SCLY, POFUT4, LRCH3,
TTN, FLVCR1, PLAGL1, EBPL, APOA5, TRAPPC13, SNRK, TCF19, PRRC2B, CCDC30, PIH1D2, SEC16B, TICAM1, SMYD4, CPA4, GPX2, SPRR1A, ENOX1, ATCAY, LOC100128239, SP100, KLB, GPKOW, SYNGR2, AK2,
CBLN1, CLTCL1, KIF5C, LOC389834, STYX, ST6GALNAC3, APOA4, RAP1GDS1, FGF4, MCM9, S100PBP, TOMM20L, COX5B, SLITRK2, PPP4R3C, TRIM45, NIBAN2, USB1, TOGARAM2, HECW1, THSD4, PKN2, DEAF1, ACTR1A, B3GNT9,
NDP, HEPACAM2, PRKCB, NCOR1, KRT32, HAUS5, H2BC26, DCLK1, CSTF1, CDS1, GAS2L1, MED21, WNK2, ABCD4, CHST12, TMEM160, TAS2R19, LOC100996717, WDR90, SYNJ1, TASL, COX6C, H1-3, CHML, HFM1,
ANKRD20A12P, SNAI3, RAD21L1, TCF4, FAM78A, SPMIP5, SREBF2, DOCK5, TPGS2, LSM11, CFD, OPTN, ROPN1, RNASE2, EHD2, FRA10AC1, ADAM10, MPND, SMYD2, KNSTRN, ASPHD1, ROMO1, MAGEB6, HSPB3, RBPJ,
GXYLT1, TMEM183A, VARS2, TTTY5, SDF2, OR5A1, CCDC7, NPTX1, PPP1R16B, RPA1, AGPS, MYOZ3, ALDOB, SIGLEC8, XAGE1A, ARSJ, COQ3, CRLF1, SPATA3, PLPPR1, B3GNT6, SLC25A12, GPX8, ZNF609, MATCAP1,
LOC100291323, TRAV12-2, PER2, SLX4, NUP43, COA3, SEC31B, TGFBR2, STK38L, ZFP64, AFP, PPA1, CARD16, DIS3, TDRD12, NKX6-2, PLEKHA7, DCLRE1A, HASPIN, C22orf15, MIMS1, GGCX, FLJ36116, DDX60, GPR162,
SOX13, DAPL1, CIT, HLA-DRA, MYH6, LOC100131826, DPF3, TBC1D8B, CIAO2A, ZNF678, RTN4RL1, IFI44, WDR11, CEP295, NUDT5, SCYL1, FLJ36848, RECQL4, CYB5A, STARD8, KAT2B, NMU, RIDA, NAPG, DHCR7,
NDUFC2, UBXN2B, BRD7, ADCK2, PCDHB10, TUT4, UTP18, SIRPG, KIF6, CRACDL, TDH, TLE5, MC2R, PPARGC1B, NKRF, PNISR, RBM43, APOF, SMARCC2, IFI27L2, C1orf226, C12orf76, PAOX, DSEL, PURG,
BTBD8, G6PC2, FLJ12825, PCDHB12, PGAP4, RPL23AP32, PLA2G12B, ZFP36L2, SNRNP25, LSAMP, TMCO5A, LOC100507568, SLAIN2, SULT2A1, LDLR, TAL1, LAX1, PTPRG, CDX4, ERC2-IT1, TGM1, COL5A1, SCGB3A1, CEP131, NT5E,
CACNB4, NDUFA5, MS4A7, ALDH7A1, SNTB2, NMRK2, PRR15, LOC442459, TMUB1, ZNF764, AQR, BAZ2B, KIAA1328, NAP1L1, CDKL5, EMILIN2, CCDC97, SETDB1, TMEM105, LOC100129034, TMEM89, OTULINL, DDIAS, SORL1, LSM5,
CMKLR1, CEP72, FOXC1, RASSF3, LOC100996385, MMP10, TMPRSS13, PLK1, STAU2, BTG2, CWC22, SNX14, VARS1, POTEG, CHD6, NCAM1, ARL17A, WASHC4, ST8SIA1, SPOCK2, DHFR2, ONECUT2, IGFBP7, MAP7D3, RALGAPA2,
CCDC125, PHAF1, RPS7, GCSAM, PLD5, ANKRD33B, ITM2B, OR10J3, PPDPFL, LOC286382, VWA8, PAGE5, COX4I2, PCDHB8, HDAC6, CNTNAP2, TMEM238L, SNAP47, TPRKB, CLN8, KLK1, GTF3C3, GATA6, ADGRL2, DCTN2,
LRRC46, GUCA1B, TPSAB1, WBP2NL, WNT6, SCLT1, MTRES1, CPED1, TNS1, HACE1, ZNF850, C16orf86, WDR17, LOC100507948, TSACC, ACP3, CYP4V2, KIAA2013, CXADR, EME1, HEPH, MIR924HG, EXOC7, EXOC4, CA4,
PRP4K, OXTR, RBMS1, CIMIP2B, LCE3C, CYP1A2, NENF, NDUFV1-DT, ACTR3C, SPOCK1, CD5, PIERCE1, TRIM35, ALG3, PRKAR2B, GPR183, CCDC88B, COMMD6, CELF4, FARSB, NUCKS1, CDC42EP5, H3C7, DYRK2, TLN2,
DAPK2, MTMR1, DSN1, COL27A1, TMEM109, NPCDR1, AGPAT3, SPEN-AS1, VPS41, ZUP1, ZDHHC20, CSF1R, SNRPG, NFYB, EFNA2, SFXN2, DTNBP1, HS3ST1, JPH2, PDE5A, DOCK10, ELL3, DDX17, LYRM7, TECPR2,
EPHA4, SETBP1, PLEKHG2, LOC100294362, NKTR, IL3RA, KDM8, ZNF702P, UTP23, COL4A5, LOC100506206, ADAT2, SPATA6, S1PR5, UTP25, MAPK4, EIF1AX, ETV1, PSME2, DUX4, CAVIN1, CCDC25, LRFN1, BCLAF1, PPP1R10,
NDUFS6, FXYD6, PML, SLC35B4, INTS6, ATP5MC3, URB2, C1orf174, GPR12, MPZL3, BORCS7, DDX52, OVCA2, SMARCA5, UBXN2A, LOXL1, PARVA, CALB1, OSR2, PLA2G3, KLHDC9, LHFPL1, RAN, CA12, PLPP6,
MGST3, CHAF1B, NXPE1, BPTF, AKIP1, IQGAP2, SNRNP48, GJD2, PRSS8, CSMD2, LOC100233156, S100A8, NR3C1, DIAPH3, NCAPH, GRIA2, GALNT16, IRF7, KLF13, SPDYE1, PRSS3, ZNF33A, HLA-DPB2, VGLL2, ATAD2,
PIP5K1C, EID1, CD226, CCNQ, FGD5-AS1, ANKRD65, PEG3-AS1, UGT3A1, MAGOH, SLFN13, TMX4, SFTPD, RMDN3, SAXO6, CCL22, CDKN1C, MIR124-1HG, CYFIP2, HOXB7, TOMM5, KIF20A, IQSEC3, KCTD1, MOK, ABLIM2,
TTC7B, THRB, GLIPR1, LIPE, VPS13D, GLYATL1, ZDHHC7, STAB1, RHOBTB1, NDUFB6, CEP44, FDXR, BTNL9, MYL3, NRBP2, MOB3B, RNASE8, CEP41, TTPA, ADAMTS15, SQLE, ZC3H7B, LOC100131170, DMKN, TINAG,
NICOL1, GRIN1, SSUH2, CCDC12, FAM117B, LOC79999, ZFHX2, RACGAP1P1, TMSB15B, ADGRF5, HEXA-AS1, PGM5-AS1, LHCGR, SLC25A5-AS1, LOC100289361, PHYHD1, MAS1L, DYNLRB2, DIMT1, VCF2, ZNF658, CMTM6, DKFZP586B0319, C8orf33, MSRB2,
CSNK1A1, EBLN2, FHIP2A, MCM3AP-AS1, LINC01590, NOSTRIN, PIGP, ZXDC, FMC1, CYTIP, SLF1, GDAP1, LOC100507165, HIRA, ANKRD18B, DSCAM, AQP6, CCN3, RNASEL, ISCU, DPP10, ABCD2, SRRM3, ZC4H2, ERN1,
ATP2B2, FAM47C, QRICH1, AP1S3, MYO5C, BEGAIN, LRRTM1, B4GALNT4, TMEM126B, PSMB9, RAB3A, CTSC, GREM1, SIRT4, OR52B2, TMEM178A, ADAMTS4, ABCD3, ZNF75D, SEC14L1, MGAT5, ADAMTS10, SCRIB, LOC389831, ATP9A,
P3H2, SLC35F3, STEAP3, TCAF2, LINC00658, TTTY10, B9D2, UFD1, KIF24, TPST2, HNRNPD, MCC, SPRY3, FHL2, POM121L9P, ESRRG, HSD17B7P2, FHOD3, ARX, NUP107, ITGAX, IFI27, HADH, MYOT, SELENOP,
LILRA4, TAF9B, SLURP1, SLC6A1, PAK5, PLXDC2, DPEP3, HCFC2, RAB3C, AUH, PRMT2IP, PRDM13, MAGEB4, NIN, TYMSOS, TMEM229A, BHMT2, FZD10, ACOX2, PCF11, TCOF1, MUC2, TCF20, COL15A1, TMEM213,
ANXA8L1, NOS1AP, WNT10A, LAGE3, ATP12A, BUB3, SYNPO, YTHDF1, NDUFS5, BCKDHB, MAP3K6, LOC646976, LPO, ANXA7, NKAPP1, PKD2L2, GPSM1, FAM181B, BSND, ZYG11A, ATP10A, RANBP3, LOC100130476, NF1, DNAJC19,
WIPI2, DHCR24, VLDLR, LOC283788, CYB561D2, GRAMD2A, CXCR3, C20orf204, IGHM, ADCY1, PRMT8, RASGRF1, MIR9-2HG, SDK1, DENND1C, PNKD, CACNA1I, TANGO6, YIF1A, AUTS2, SLC25A3, RPUSD2, ZHX3, ARHGAP1, H2BC15,
VN1R5, SLC8A1, FAS, EPOP, VAMP8, CCDC34, LECT2, CARNMT1, LYSMD4, P2RX1, MAEA, GUCY1A1, RELB, SLA2, LOC100507584, DHX36, APOBEC3F, LOC100130920, TNFSF8, STN1, OVOL2, PPM1D, ARL17B, LOC100127886, CCKBR,
KCNQ1OT1, SLC7A10, DACT3, COX6A1, MYO19, DPYSL5, TMEM132A, EML1, GNL2, SLC25A29, TOB1-AS1, ID4, MAMDC2, MED19, UHRF1, ADAMTS7, ASGR1, BCL7A, CD163, MRPL46, SLC34A1, LOC401397, XAF1, BCL2L11, DELE1,
PPP6C, PPP1R35, PPP2R3C, WHRN, TRIM40, LRFN3, KMT2A, IL4R, DPP8, MED12L, ANAPC4, DNAAF10, VTI1A, HS1BP3, DIPK1B, ETV7, RNF122, NGEF, DPY19L2P4, COLEC11, CCDC66, SLC31A2, WFDC8, SCFD2, ELFN1,
ADAMTS9, MICU3, STRA13, PACS2, EMB, HTR3E, CLYBL, IFITM1, APH1B, AP5M1, CCDC87, CLEC4G, PRR35, TMEM86A, PROCR, BEST4, ZNF205, SUSD1, MARS1, ESR1, GOLGA8S, DNALI1, FBXL7, ZMYM6, PTPN2,
SAMD10, PAPOLG, TMEM248, LOC100508226, ECD, RCSD1, B3GALT4, TXNDC17, COL8A1, ARHGEF10L, CXorf51A, HTR1E, USP1, COXFA4L3, HNMT, SELENOV, ARL6IP6, PLEK2, EXOC6, STX12, CD200R1, ZNF518A, FADS1, RFX6, TMA16,
WDR26, TMEM141, DECR1, ZNF519, CHRNA1, LONRF1, MAPK1IP1L, PLEKHA6, PIK3C3, TMEM200A, TAF15, HLA-DRB4, ASCL2, POLK, NIF3L1, SRSF1, LOC100652913, CX3CL1, SNX13, PEX11B, DBP, TMEM98, ADAM7, CSDC2, NLRC3,
SNRPD2, ZFC3H1, RIPK4, PRKCE, AASDH, ACO1, CPSF6, RGN, NFKBIZ, ZNF407, CCDC71L, SQOR, VAV2, C14orf93, ELOVL7, MBNL3, RC3H1, MCTP1, MID1, ATP2B3, CGREF1, KCNJ10, HSBP1, NOS2, ADGRD1,
CASR, MMS22L, ELP4, LOC727916, RALGDS, FLVCR1-DT, CCDC77, HPS4, MOGAT1, TRIM36, LRRIQ1, RIIAD1, MPPED1, RASSF2, KRTAP12-1, ZNF671, FBXO36, DGCR5, MMP9, LMBR1, FGFR2, PDE6A, PPP1R7, WDFY3-AS2, APOBEC2,
HYPK, MYL10, PTP4A2, TSPOAP1, CAMK2N2, NET1, NRGN, TAF5L, MYL12A, GRB14, FGF9, LAMB4, LOC440461, LRRC37A4P, TESMIN, CASKIN1, QRFPR, ASIP, GATD1, PSMB1, UBAP2L, NUDT7, PTGER4P2, KIAA1586, TRIM14,
KCNH2, ITGAE, PCMTD1, LIMS1, SLU7, VWA3B, MCM7, IDI2, FGF5, STAC, ZNF585A, CENPVL2, SULT1A2, NPHP1, TMEM145, IGSF9, OR2M2, FGF18, PRRC2C, COL10A1, STRADB, LONP2, LAMP2, REN, GABARAPL2,
ABCB11, DAZAP2, NIPAL2, CITED4, GSG1, MRPL14, LAPTM4A, GNA15, THEMIS2, CABLES1, THRAP3, ANKRD62, LARP7, ZNF429, FGF12, STAC2, IFNL3, STAR, RNASEH2A, CST11, KCNS1, SHOX, EPB41L4B, NFATC1, MTMR11,
RABGAP1, MTHFR, ATPSCKMT, DISP2, LOC401176, H2AC25, ZMPSTE24, TLX2, FMN2, NPY1R, TESC, CRADD, PCDH7, AGAP1, MPC1, H3-3A, PPM1L, LAT, CXCL1, RIMBP2, RAB11FIP4, HGSNAT, GRIK4, CATSPERT, USP47,
HMGN5, GREB1, MYH2, APBA2, POMT2, GUCD1, GRIN3A, SLC24A3, COX18, NBPF22P, BHLHE22, KLK15, PPA2, HSPB9, TLE6, RBM47, ASTN2, CAPN8, SLC6A20, NEDD4L, LOC100507022, MAN1C1, LOC100130938, SEC22C, OR2C1,
MSMO1, NOTCH2NLA, PLK5, TRIM34, SCRN3, ARHGAP11A, STMN4, GBP5, FBXL17, TMEM245, TMEM184B, ZNF189, RASD2, LRRC17, BMP8B, CKM, RIBC2, NTHL1, GALNT2, MLPH, POLE, CIBAR1, EFHB, KCNB1, TAS2R45,
RMND1, PLA2G1B, VWA5A, ARHGEF28, FCN1, PDE8B, DLGAP4, STMN3, CDCA3, RADIL, CAB39L, RFC1, HEG1, HOXA7, CADM4, F13A1, RIMS2, SAR1A, TEX28, SLC11A1, TTC27, SYT10, NUP205, ECI1, BIRC5,
RPL36A, SEM1, CDC7, MLC1, CHMP2A, PAFAH1B3, H3-5, FGFBP2, LMO7DN, PXN-AS1, PABIR3, LOC339524, NUF2, TMTC3, MRPS25, TMSB15A, MUC20, NPL, C11orf58, PAICS, SERTAD4-AS1, AURKB, MGC34800, GABPB2, AP3S1,
MYCN, FBLN7, KIAA0485, IST1, EEF1AKMT2, ACOT9, FLJ40453, TMTC2, CIP2A, KIAA1661, SAPCD1, TLR2, IQCK, DAAM1, ATG4B, SDF4, KAT2A, SPIN4, DDX60L, SLC44A5, SMAD9, CCNB2, SLC9A5, TRABD2B, ZNF200,
UTS2, TPI1, SOD3, GPR20, CDH9, ATG12, ADRA1A, ZNF660, HECTD2, BLOC1S4, CCDC107, VPS35, XKR4, COMMD4, FKBP1B, NTNG2, TMEM59L, ABCB4, EGFR, KCNIP3, ASCL1, MTMR2, ARHGEF39, LOC100505933, PLA1A,
ZNF436, CDC42EP3, ODF2L, RYR3, TJP2, PPIE, CCDC89, CLTRN, REEP6, LINC01548, SAA2, SEPTIN8, EGR4, ULK1, EDN1, USP46-DT, UBE2D1, LILRB5, CFAP74, NR2F2-AS1, LINC00158, LINC00239, MRPL21, GRM5, PABPC4L,
NDST1, CKAP2L, SLC39A4, MIR137HG, KCNC3, DRC10, KLHL9, DEPDC5, ALDH1B1, NEFL, RBMY2EP, POP1, CFAP161, HDAC5, LRRC75A, GUCY2GP, FGF8, PRG2, GBA3, HYI, PAGE2B, CHAF1A, MXD3, DNAAF4, ERMARD,
KCNMB2, RPL14, ZNF143, CCDC24, MYO15A, ANAPC11, ALDH4A1, CEP95, DOCK1, RNF145, GNG11, MAN2A2, TRIM6, SAMD14, PTTG3P, RSPH14, FAM47E, SPATA33, CENPB, TBC1D3F, CUTA, GALT, HCP5, C1orf53, NOP58,
MTFR2, CGNL1, LRFN5, ZNF618, GABRD, TIA1, CCDC27, LOC100507056, CHP1, SLC35E3, WDR73, EVI5, FAM133B, POC1A, TRAF3, CALCR, ZNF112, INTS8, CROCCP3, GNG4, ABTB2, POLR1E, TMEM14A, MIR17HG, COL4A3,
GPR137C, GALC, SLC10A4, CENPK, TBCD, NID2, PRC1, PPBPP2, NLRP3, TNXB, KLF3, SACK1A, ST3GAL6, HDAC9, C4B, COX7B2, SCN5A, ITIH3, NCAPG, LOC441461, NEIL1, GULP1, ZNF322, POTEB, ELF2,
BBS2, PLA2G4A, CRISPLD2, FCER1A, GPX7, LOC100996310, CASK, RANBP2, QTMAN, BTBD9, KIT, IFT74, AMOTL1, NDRG2, TPH2, LCORL, IGDCC4, SCAPER, UBAP2, PGM2, PTPN11, TRO, CBX3, MGME1, SLC9A3-OT1,
C5orf15, PIGZ, KCNF1, GYPE, CHERP, NEK3, FRK, LOC729970, PRAC1, WSCD2, STK4-DT, PCK1, TUSC3, PIP4K2B, SNX10, LUZP2, ELP6, KDF1, OSBPL1A, PARD3B, NDUFA8, NDST4, ZFTRAF1, TFAP2A, SOX2,
TSLIG3B

Gene list: alitretinoin homo sapiens gpl6480 gse43090 chdir
Study: GSE43090
